# CPC006 RMGI 6H-nf-kb activation inhibitor ii, jsh-23-6.0

Organism: Homo sapiens
Source: Enrichr library LINCS L1000 Chem Pert
Set type: genes differentially expressed after treatment with a drug or compound
Resource: https://clue.io/

Up-regulated or higher (54):
- CASKIN2 (CASK interacting protein 2)
- ADGRB1 (adhesion G protein-coupled receptor B1)
- FZD1 (frizzled class receptor 1)
- ATP2A3 (ATPase sarcoplasmic/endoplasmic reticulum Ca2+ transporting 3)
- DRD1 (dopamine receptor D1)
- CCDC25 (coiled-coil domain containing 25)
- ZNF821 (zinc finger protein 821)
- CACNB1 (calcium voltage-gated channel auxiliary subunit beta 1)
- MIR9-1HG (MIR9-1 host gene)
- GPATCH8 (G-patch domain containing 8)
- GOLGB1 (golgin B1)
- ELK1 (ETS transcription factor ELK1)
- CMPK1 (cytidine/uridine monophosphate kinase 1)
- TSPAN6 (tetraspanin 6)
- AMELX (amelogenin X-linked)
- DSP (desmoplakin)
- BABAM2 (BRISC and BRCA1 A complex member 2)
- XPNPEP3 (X-prolyl aminopeptidase 3)
- STX1A (syntaxin 1A)
- UFM1 (ubiquitin fold modifier 1)
- AAK1 (AP2 associated kinase 1)
- AMACR (alpha-methylacyl-CoA racemase)
- CCL5 (C-C motif chemokine ligand 5)
- PWP1 (PWP1 homolog, endonuclein)
- CYFIP1 (cytoplasmic FMR1 interacting protein 1)
- ATF7IP (activating transcription factor 7 interacting protein)
- DOK4 (docking protein 4)
- CHD3 (chromodomain helicase DNA binding protein 3)
- REX1BD (required for excision 1-B domain containing)
- CD6 (CD6 molecule)
- CHCHD7 (coiled-coil-helix-coiled-coil-helix domain containing 7)
- GAPDH (glyceraldehyde-3-phosphate dehydrogenase)
- PYGL (glycogen phosphorylase L)
- ZNF91 (zinc finger protein 91)
- EIF4B (eukaryotic translation initiation factor 4B)
- BTG3 (BTG anti-proliferation factor 3)
- ELK4 (ETS transcription factor ELK4)
- HCG4B (HLA complex group 4B)
- ABHD5 (abhydrolase domain containing 5, lysophosphatidic acid acyltransferase)
- FNDC4 (fibronectin type III domain containing 4)
- AMBN (ameloblastin)
- ZNF83 (zinc finger protein 83)
- CROCC (ciliary rootlet coiled-coil, rootletin)
- ARPP19 (cAMP regulated phosphoprotein 19)
- CPNE3 (copine 3)
- WNT6 (Wnt family member 6)
- CD164 (CD164 molecule)
- HLF (HLF transcription factor, PAR bZIP family member)
- UBE3C (ubiquitin protein ligase E3C)
- BAHD1 (bromo adjacent homology domain containing 1)
- DNTTIP2 (deoxynucleotidyltransferase terminal interacting protein 2)
- POLE2 (DNA polymerase epsilon 2, accessory subunit)
- ZNF862 (zinc finger protein 862)
- PRB1 (proline rich protein BstNI subfamily 1)

Down-regulated or lower (129):
ZNF407, HSPG2, NR5A2, TM4SF1, NCR1, IGFBP1, ATP1B1, MPP3, PTPN13, PGM5, PNLIPRP2, KIF17, KLK13, RELB, SHTN1, KIF3C, MEIS3P1, CPD, NR3C1, MT1G, ATOSB, PPP1CA, LZTS1, JAG2, WFDC8,
NPRL3, PGAM1, TANC2, IGHM, ECPAS, SOS2, INTS9, FOXM1, BATF, KIF3B, POLR2I, CD164, TCF12, RFC5, NR2F6, PRAF2, ST3GAL6, TAPBPL, NBN, SYTL2, EPB41L1, LDHC, KCNQ2, CDK10, CTRB2,
NUBP2, PTPRC, COPS8, CMAS, IQCH, ANKRA2, CCND2, DTNB, PRKCI, SMYD3, ALDH3A2, TBC1D1, WWC2, NBR1, NR4A1, UCP3, TSKU, HSP90B1, PPP6R1, KIAA0319L, KDM4A, KLHDC8A, COPS7B, NFIB, ZCCHC24,
ZNF468, IPO7, NEU2, MARCHF1, LAMP2, PIK3C2B, NRTN, TLE4, DSG2, CD3E, CTSE, PPP2R5D, NR0B1, TAF1A, ADGRE5, TAF7L, COIL, ZFAND5, CNOT6, ATP6V0A1, XK, LAIR2, NCR3, PMPCA, BCKDHB,
LRCH1, WASF3, OR2J3, SYNRG, MAP2K2, PRKX, ZBTB24, P2RY2, OTOF, IMPG1, KCNQ1, SNHG20, MTMR7, MVB12B, RAD50, ITGB3, DICER1, ST8SIA3, AHCYL2, PVR, PRY, OSBPL1A, KHDRBS1, ZNF768, PRPF18,
RASA1, DPF2, NR0B2, TALDO1
